# trichostatin A-4237

Organism: Homo sapiens
Source: Harmonizome dataset CMAP Signatures of Differentially Expressed Genes for Small Molecules
Set type: small molecule perturbation
Association: gene-small molecule associations by differential expression of gene following small molecule perturbation
Measurement: gene expression by microarray

Increased expression (99):
- ABCA1 (ATP binding cassette subfamily A member 1)
- ABCB9 (ATP binding cassette subfamily B member 9)
- ABCG1 (ATP binding cassette subfamily G member 1)
- AGTR1 (angiotensin II receptor type 1)
- AHNAK2 (AHNAK nucleoprotein 2)
- ANGPTL4 (angiopoietin like 4)
- AQP3 (aquaporin 3 (Gill blood group))
- ARG2 (arginase 2)
- ASMTL (acetylserotonin O-methyltransferase like)
- AVPI1 (arginine vasopressin induced 1)
- BAMBI (BMP and activin membrane bound inhibitor)
- BCL6 (BCL6 transcription repressor)
- BMAL1 (basic helix-loop-helix ARNT like 1)
- BRINP2 (BMP/retinoic acid inducible neural specific 2)
- CA5B (carbonic anhydrase 5B)
- CCN2 (cellular communication network factor 2)
- CDC42EP3 (CDC42 effector protein 3)
- CDKN1A (cyclin dependent kinase inhibitor 1A)
- CHCHD7 (coiled-coil-helix-coiled-coil-helix domain containing 7)
- CNTNAP2 (contactin associated protein 2)
- COL21A1 (collagen type XXI alpha 1 chain)
- CORO1A (coronin 1A)
- CPM (carboxypeptidase M)
- CRISPLD2 (cysteine rich secretory protein LCCL domain containing 2)
- CTH (cystathionine gamma-lyase)
- CXCR4 (C-X-C motif chemokine receptor 4)
- CYP46A1 (cytochrome P450 family 46 subfamily A member 1)
- DHRS2 (dehydrogenase/reductase 2)
- DIPK1A (divergent protein kinase domain 1A)
- DNAJC12 (DnaJ heat shock protein family (Hsp40) member C12)
- DUSP1 (dual specificity phosphatase 1)
- DUSP10 (dual specificity phosphatase 10)
- EFNA3 (ephrin A3)
- EGR2 (early growth response 2)
- ELF3 (E74 like ETS transcription factor 3)
- EPB41L5 (erythrocyte membrane protein band 4.1 like 5)
- EPHA3 (EPH receptor A3)
- EPPK1 (epiplakin 1)
- FABP4 (fatty acid binding protein 4)
- GFPT2 (glutamine--fructose-6-phosphate transaminase 2)
- GMPR (guanosine monophosphate reductase)
- GUCY1B1 (guanylate cyclase 1 soluble subunit beta 1)
- HAP1 (huntingtin associated protein 1)
- HERPUD1 (homocysteine inducible ER protein with ubiquitin like domain 1)
- HOXA1 (homeobox A1)
- IRF6 (interferon regulatory factor 6)
- IRS2 (insulin receptor substrate 2)
- ITGA7 (integrin subunit alpha 7)
- KCNJ2 (potassium inwardly rectifying channel subfamily J member 2)
- KIF5C (kinesin family member 5C)
- KLF4 (KLF transcription factor 4)
- LMCD1 (LIM and cysteine rich domains 1)
- MAK (male germ cell associated kinase)
- MAN1C1 (mannosidase alpha class 1C member 1)
- MAP2 (microtubule associated protein 2)
- MERTK (MER proto-oncogene, tyrosine kinase)
- MLF1 (myeloid leukemia factor 1)
- MMP1 (matrix metallopeptidase 1)
- NEAT1 (nuclear paraspeckle assembly transcript 1)
- NEDD9 (neural precursor cell expressed, developmentally down-regulated 9)
- NFKBIE (NFKB inhibitor epsilon)
- NME5 (NME/NM23 family member 5)
- NOL4 (nucleolar protein 4)
- PCDH17 (protocadherin 17)
- PCDH9 (protocadherin 9)
- PDE4DIP (phosphodiesterase 4D interacting protein)
- PDGFRA (platelet derived growth factor receptor alpha)
- PLPPR4 (phospholipid phosphatase related 4)
- PML (PML nuclear body scaffold)
- PRKAR2B (protein kinase cAMP-dependent type II regulatory subunit beta)
- PSMB9 (proteasome 20S subunit beta 9)
- PTGER4 (prostaglandin E receptor 4)
- RAB11FIP1 (RAB11 family interacting protein 1)
- RAI2 (retinoic acid induced 2)
- RGL1 (ral guanine nucleotide dissociation stimulator like 1)
- RGS17 (regulator of G protein signaling 17)
- RGS4 (regulator of G protein signaling 4)
- RND1 (Rho family GTPase 1)
- RNF24 (ring finger protein 24)
- SERPINI1 (serpin family I member 1)
- SH3GL3 (SH3 domain containing GRB2 like 3, endophilin A3)
- SIRT4 (sirtuin 4)
- SLC30A1 (solute carrier family 30 member 1)
- SSBP2 (single stranded DNA binding protein 2)
- ST3GAL5 (ST3 beta-galactoside alpha-2,3-sialyltransferase 5)
- STC1 (stanniocalcin 1)
- STON1 (stonin 1)
- SYT1 (synaptotagmin 1)
- SYT11 (synaptotagmin 11)
- TAGLN3 (transgelin 3)
- TMSB15A (thymosin beta 15A)
- TNIK (TRAF2 and NCK interacting kinase)
- TRAFD1 (TRAF-type zinc finger domain containing 1)
- TRIM36 (tripartite motif containing 36)
- TRIM9 (tripartite motif containing 9)
- TUBB2B (tubulin beta 2B class IIb)
- TUFT1 (tuftelin 1)
- UGT2B28 (UDP glucuronosyltransferase family 2 member B28)
- VWA5A (von Willebrand factor A domain containing 5A)

Decreased expression (99):
- ABCA11P (ATP binding cassette subfamily A member 11, pseudogene)
- ADNP (activity dependent neuroprotector homeobox)
- AKAP8 (A-kinase anchoring protein 8)
- ALDH3A1 (aldehyde dehydrogenase 3 family member A1)
- ANP32A-IT1 (ANP32A intronic transcript 1)
- ARSJ (arylsulfatase family member J)
- BCAR3 (BCAR3 adaptor protein, NSP family member)
- BCL7A (BAF chromatin remodeling complex subunit BCL7A)
- CASD1 (CAS1 domain sialic acid O acetyltransferase 1)
- CBR3 (carbonyl reductase 3)
- CCNJ (cyclin J)
- CDC7 (cell division cycle 7)
- CLCF1 (cardiotrophin like cytokine factor 1)
- CLIP1 (CAP-Gly domain containing linker protein 1)
- COA7 (cytochrome c oxidase assembly factor 7)
- CPEB1 (cytoplasmic polyadenylation element binding protein 1)
- CPPED1 (calcineurin like phosphoesterase domain containing 1)
- CTCF (CCCTC-binding factor)
- DEPDC1 (DEP domain containing 1)
- DNAJC17 (DnaJ heat shock protein family (Hsp40) member C17)
- ERMAP (erythroblast membrane associated protein (Scianna blood group))
- FAAP24 (FA core complex associated protein 24)
- FADD (Fas associated via death domain)
- FAIM (Fas apoptotic inhibitory molecule)
- FAM120C (family with sequence similarity 120 member C)
- FJX1 (four-jointed box kinase 1)
- FOSL1 (FOS like 1, AP-1 transcription factor subunit)
- FOXA1 (forkhead box A1)
- FST (follistatin)
- GABPA (GA binding protein transcription factor subunit alpha)
- GBX2 (gastrulation brain homeobox 2)
- GUCY1A1 (guanylate cyclase 1 soluble subunit alpha 1)
- HAS2 (hyaluronan synthase 2)
- HIRIP3 (HIRA interacting protein 3)
- HMGA2 (high mobility group AT-hook 2)
- IFIT2 (interferon induced protein with tetratricopeptide repeats 2)
- IL24 (interleukin 24)
- INHBB (inhibin subunit beta B)
- ITPKB (inositol-trisphosphate 3-kinase B)
- KAT6B (lysine acetyltransferase 6B)
- KBTBD4 (kelch repeat and BTB domain containing 4)
- KEAP1 (kelch like ECH associated protein 1)
- KIRREL1 (kirre like nephrin family adhesion molecule 1)
- KMT5A (lysine methyltransferase 5A)
- LANCL2 (LanC like glutathione S-transferase 2)
- LIF (LIF interleukin 6 family cytokine)
- LIME1 (Lck interacting transmembrane adaptor 1)
- LMNB1 (lamin B1)
- LPAR1 (lysophosphatidic acid receptor 1)
- LRFN4 (leucine rich repeat and fibronectin type III domain containing 4)
- LUC7L2 (LUC7 like 2, pre-mRNA splicing factor)
- LY6G5C (lymphocyte antigen 6 family member G5C)
- MEPCE (methylphosphate capping enzyme)
- MSL1 (MSL complex subunit 1)
- MTA2 (metastasis associated 1 family member 2)
- MTSS2 (MTSS I-BAR domain containing 2)
- NPFFR1 (neuropeptide FF receptor 1)
- NRIP1 (nuclear receptor interacting protein 1)
- OSMR (oncostatin M receptor)
- PARP4 (poly(ADP-ribose) polymerase family member 4)
- PCNT (pericentrin)
- PLEKHA2 (pleckstrin homology domain containing A2)
- PLK1 (polo like kinase 1)
- PLPP3 (phospholipid phosphatase 3)
- PPRC1 (PPARG related coactivator 1)
- PRKX (protein kinase cAMP-dependent X-linked catalytic subunit)
- PTK6 (protein tyrosine kinase 6)
- QRICH1 (glutamine rich 1)
- RBM23 (RNA binding motif protein 23)
- RCBTB2 (RCC1 and BTB domain containing protein 2)
- RGS19 (regulator of G protein signaling 19)
- RIN2 (Ras and Rab interactor 2)
- SERPINH1 (serpin family H member 1)
- SETD1B (SET domain containing 1B, histone lysine methyltransferase)
- SFMBT1 (Scm like with four mbt domains 1)
- SH2D4A (SH2 domain containing 4A)
- SH3BGR (SH3 domain binding glutamate rich protein)
- SIM2 (SIM bHLH transcription factor 2)
- SMAGP (small cell adhesion glycoprotein)
- SOX12 (SRY-box transcription factor 12)
- SPHK1 (sphingosine kinase 1)
- SUV39H1 (SUV39H1 histone lysine methyltransferase)
- TGFB1I1 (transforming growth factor beta 1 induced transcript 1)
- TMA16 (translation machinery associated 16 homolog)
- TRIB3 (tribbles pseudokinase 3)
- TSKU (tsukushi, small leucine rich proteoglycan)
- UBXN8 (UBX domain protein 8)
- VEGFC (vascular endothelial growth factor C)
- WDR33 (WD repeat domain 33)
- WDR74 (WD repeat domain 74)
- YJU2 (YJU2 splicing factor homolog)
- ZBED1 (zinc finger BED-type containing 1)
- ZBTB1 (zinc finger and BTB domain containing 1)
- ZFHX3 (zinc finger homeobox 3)
- ZFP30 (ZFP30 zinc finger protein)
- ZNF165 (zinc finger protein 165)
- ZNF282 (zinc finger protein 282)
- ZNF76 (zinc finger protein 76)
- ZSCAN31 (zinc finger and SCAN domain containing 31)
